Organism: Homo sapiens
Source: Enrichr library LINCS L1000 Chem Pert Consensus Sigs
Set type: genes differentially expressed after treatment with a drug or compound
Resource: https://maayanlab.cloud/sigcom-lincs/#/Download

Up-regulated or higher (248):
ABCG1, ABCG2, ACSF2, ADGRL2, AGAP1, AGTPBP1, AKR1C1, AKR1C2, AKR1C3, ALDH1A1, ALOX5AP, ANK2, ANP32E, AOC1, APOBEC3B, APOBEC3G, ARG1, ASCL1, ASPA, ATP1A1, AUH, B4GAT1, BCAT2, BCL2, BEX1,
BIN1, BNC2, BPI, BUB1, C1QA, C1QB, C3AR1, CA12, CACNA2D2, CALB1, CALCA, CAPN3, CAV1, CCDC86, CCL8, CCNA2, CCNG1, CCR7, CD14, CD302, CD69, CDC25B, CDKN3, CEACAM1, CEACAM8,
CFB, CFI, CHI3L2, CHRDL1, CHST2, CKB, COL1A2, COLEC12, CORO1A, CP, CPM, CST7, CTSG, CTSH, CX3CR1, CXCL13, DDAH1, DEFA4, DHRS9, DLD, DLK1, DRC9, EHBP1, ELANE, ELP1,
EMCN, ENPP2, EPS8, ERAP2, FAM50B, FAR2, FCGBP, FLOT1, FNBP1, FPR1, FXYD3, G6PD, GALNT12, GBP1, GIMAP6, GJA1, GNA14, GNAQ, GPC3, GPI, GPM6B, GPRC5B, GSTA4, GYG1, GYS1,
HACD1, HAL, HDDC2, HLA-DPA1, HOXA10, HPGD, HPGDS, HSPA2, HSPA8, IDO1, IKZF1, IL1R2, IL2RB, IMPA2, ITGAE, ITGAM, ITM2A, JADE2, KAZN, KIF20A, LAMA4, LCP2, LETMD1, LGALS2, LMO3,
LTF, LYRM4, MAD2L1, MAN1C1, MAOB, MAX, MCM2, MCM3, ME1, MECOM, MGAT4A, MLPH, MMP8, MNDA, MPZL2, MRPS30, MS4A3, MS4A6A, MSRB2, MTUS1, MYBPC1, NAMPT, NDRG1, NDUFA8, NEFH,
NEFM, NID1, NKG7, NMD3, NQO1, NQO2, NRN1, OLFM1, OPHN1, OXA1L, P2RX4, P2RX5, P2RY13, P2RY14, PAXIP1, PCLAF, PCP4, PDE4B, PEG10, PEG3, PER3, PFKP, PFN2, PHYH, PI3,
PIR, PLAAT4, PLAC8, PLBD1, PLP1, PNMA2, PODXL, PRAME, PRTN3, PRUNE2, PSIP1, PSMB9, PTGER4, PTPRN2, PTPRZ1, PTX3, RAB27A, RASGRP1, RBKS, RET, RGS1, RNASE3, RNASET2, RPIA, RPS5,
RSL1D1, S100A12, S100A8, S100A9, S100B, S100P, SAMSN1, SCD5, SCGB2A1, SCNN1A, SET, SFRP1, SFTPB, SLC2A5, SLPI, SNAP25, SPINK5, SRPX, ST18, STAM, STAR, STC1, STMN2, STOML2, SULT1C2,
SVIL, TARP, TFPI, TGFBR2, TGFBR3, TIMM9, TKT, TRIP6, TSEN2, TSPAN8, TUBB2A, TUBB2B, TYMS, TYRP1, UBE2S, UQCRC2, UQCRFS1, VLDLR, VSIG4, WAC, WFDC1, WFDC2, ZIC1

Down-regulated or lower (247):
ABCC5, ACVR1, ADAM12, ADAM19, ADD3, ADIRF, AEBP1, ALCAM, ALDH1A3, AMIGO2, ANO1, ANXA5, APLP2, AQP3, AREG, ARHGEF40, ARNT2, ASPN, ATF3, ATP10D, ATP5F1E, ATP6V1D, BBX, BGN, BIK,
BLNK, BPGM, C1QTNF3, CA2, CAST, CBFB, CCDC92, CCN1, CCN2, CD40, CD9, CDH11, CDH2, CDK14, CDKN1A, CEMIP, CHN1, CHST15, CNOT4, COL10A1, COL11A1, COL5A1, COL5A2, COMP, CPS1,
CRIP1, CRIP2, CRISPLD2, CSGALNACT2, CSNK1A1, CST6, CTSK, CXADR, CXCL14, CXCL2, CYP1B1, DAAM1, DACH1, DACT1, DEFA5, DEFA6, DNAJC6, DNTT, DPY19L1, DSE, DSG2, DSP, DUSP10, DUSP5, E2F2,
ECM1, EIF2S3, EIF5A, ELK3, ELN, EPHA2, EPHA3, EPHB2, ESR1, EZR, FBXO21, FGFR2, FGFR3, FN1, FOSB, FOXF1, FSTL3, GADD45B, GAS1, GC, GLIPR1, GNAS, GOLIM4, GREM1, HACD2,
HAUS2, HBD, HPX, HSD11B1, ID1, ID3, IER3, IFI6, IGFBP2, IGFBP3, IGFBP5, IL11, IL1R1, INHBA, IRF7, IRF9, ISG15, ITGAV, ITGBL1, ITIH1, JAG1, JCHAIN, JUNB, KCNN4, KLF10,
KLF6, KRAS, KRT13, KRT17, KRT18, KRT19, KRT7, KRT8, LAMC2, LBH, LEPROT, LGALS1, LIMS1, LOXL2, LPXN, LRRC15, LTBP2, MAP1LC3B, MCOLN1, MICAL2, MMD, MMP11, MMP7, MRC2, MX1,
MXRA5, MXRA8, NDE1, NEDD9, NFAT5, NFKBIA, NOTCH2NLA, NPTX2, NR3C1, NR4A1, NTM, NUAK1, NUP58, ODAM, OLFM4, PALLD, PAWR, PDCD4, PDGFA, PDLIM5, PEX11A, PF4, PHF20, PHTF2, PID1,
PLAU, PLEC, PMEPA1, PPBP, PPP1R3C, PPP3CA, PRKACB, RAPGEF2, RARRES2, RBP1, REG1A, REG1B, REG3A, RNF43, ROBO1, S100A2, SATB1, SCG5, SCGB2A2, SEC31A, SEC61G, SEL1L, SERINC5, SERPINB5, SFPQ,
SFRP4, SH3TC1, SIK1, SLC12A2, SLC20A1, SLC30A1, SMAD7, SOX9, SPCS3, SPHK1, SPINK1, SPOCK1, SS18L1, SULF1, SYBU, TBL1XR1, TCEAL9, TCF4, TCL1A, TFPI2, TGFB2, TGFBI, THBS1, THBS2, TIMP3,
TIPARP, TNFAIP3, TOB1, TPD52, TRIM8, TSC22D1, TSC22D2, TUBA1A, TUFT1, TXNDC9, TXNIP, UCHL1, UGT2B15, ULK1, VCAN, VDR, VEZF1, VOPP1, VPS37B, WBP1L, ZBTB20, ZFP36L1

Set: SB-431542
